# Clobetasol propionate_COLO 205

Organism: Homo sapiens
Source: Harmonizome dataset Tahoe Therapeutics Tahoe 100M Perturbation Atlas
Set type: drug perturbation
Association: gene-drug perturbation associations by differential expression of gene following drug perturbation
Measurement: gene expression by RNA-seq

Clobetasol propionate perturbation in COLO 205 cell line (Tahoe Therapeutics)

Increased expression (100):
SCD, ABCA1, LMO7, BTBD9, DNAJC15, SNTB1, HSP90B1, MBNL2, HSPA5, RNF43, GOLGB1, INTS6, DNAJC3, RUNX1, NRIP1, ACSL3, GFPT1, PHF3, CYP3A5, SPRED1, MAN1A1, DSCAM, AHNAK, TC2N, HDLBP,
SREBF2, CANX, ZBTB20, COG6, AOPEP, FNIP1, ABCG1, LRCH1, PRELID2, SEC24D, FNDC3A, TMTC2, ARHGAP32, NEBL, SHB, SMAD3, SERINC5, CTNNA1, GCLC, PTPRJ, YAP1, UBL3, MON2, DST, TMEM135,
SREBF1, EIF4B, MYH9, PJA2, EHF, MLPH, MCTP2, HCN1, HBS1L, ATXN1, CTNND1, USO1, DDX17, DHRS3, PDZD8, NCOA3, GOLGA3, ASPH, ANKRD10, MCU, RASSF6, EPB41, PPARGC1A, NAALADL2, PDIA4,
LHFPL2, KIAA1217, COPB1, GBE1, RBM39, CAMK2D, POF1B, AGR2, PPP6R3, CLTC, HSD17B12, HIVEP3, DYRK1A, CD46, TTC3, ACACA, MECOM, PMM2, TMED2, USPL1, UBR5, SEL1L, UTRN, APLP2, SPTBN1

Decreased expression (100):
- B2M (beta-2-microglobulin)
- EPSTI1 (epithelial stromal interaction 1)
- TPT1 (tumor protein, translationally-controlled 1)
- LCN2 (lipocalin 2)
- PTMA (prothymosin alpha)
- EGR1 (early growth response 1)
- RNF213 (ring finger protein 213)
- STS (steroid sulfatase)
- LYZ (lysozyme)
- MACC1 (MET transcriptional regulator MACC1)
- MX2 (MX dynamin like GTPase 2)
- GAPDH (glyceraldehyde-3-phosphate dehydrogenase)
- HLA-B (major histocompatibility complex, class I, B)
- STAT1 (signal transducer and activator of transcription 1)
- FTL (ferritin light chain)
- IFI6 (interferon alpha inducible protein 6)
- LOC102724023 (glutamine amidotransferase class 1 domain containing 3B)
- AREG (amphiregulin)
- IFI27 (interferon alpha inducible protein 27)
- RIGI (RNA sensor RIG-I)
- MX1 (MX dynamin like GTPase 1)
- TMSB10 (thymosin beta 10)
- TJP1 (tight junction protein 1)
- ERBIN (erbb2 interacting protein)
- NDRG1 (N-myc downstream regulated 1)
- RAB7A (RAB7A, member RAS oncogene family)
- C6orf132 (chromosome 6 open reading frame 132)
- RPL35A (ribosomal protein L35a)
- SYNE2 (spectrin repeat containing nuclear envelope protein 2)
- SP100 (SP100 nuclear body protein)
- ZMYND8 (zinc finger MYND-type containing 8)
- RPS6 (ribosomal protein S6)
- JUN (Jun proto-oncogene, AP-1 transcription factor subunit)
- PERP (p53 apoptosis effector related to PMP22)
- ELF3 (E74 like ETS transcription factor 3)
- CCNL1 (cyclin L1)
- IFIT3 (interferon induced protein with tetratricopeptide repeats 3)
- ACTG1 (actin gamma 1)
- POTEF (POTE ankyrin domain family member F)
- ZFP36L1 (ZFP36 like 1 zinc finger CCCH-type)
- CLDN4 (claudin 4)
- HLA-A (major histocompatibility complex, class I, A)
- SLC38A1 (solute carrier family 38 member 1)
- CHST11 (carbohydrate sulfotransferase 11)
- EIF2AK2 (eukaryotic translation initiation factor 2 alpha kinase 2)
- PLA2G2A (phospholipase A2 group IIA)
- IGFBP3 (insulin like growth factor binding protein 3)
- PABPC1 (poly(A) binding protein cytoplasmic 1)
- IFIT2 (interferon induced protein with tetratricopeptide repeats 2)
- PKM (pyruvate kinase M1/2)
- EPS8 (EGFR pathway substrate 8, signaling adaptor)
- RPL23 (ribosomal protein L23)
- RAB11FIP1 (RAB11 family interacting protein 1)
- IFITM3 (interferon induced transmembrane protein 3)
- RSAD2 (radical S-adenosyl methionine domain containing 2)
- EZR (ezrin)
- FOS (Fos proto-oncogene, AP-1 transcription factor subunit)
- TSC22D1 (TSC22 domain family member 1)
- LY6E (lymphocyte antigen 6 family member E)
- TM4SF1 (transmembrane 4 L six family member 1)
- CSTB (cystatin B)
- HLA-C (major histocompatibility complex, class I, C)
- TPI1 (triosephosphate isomerase 1)
- RPS8 (ribosomal protein S8)
- PMP22 (peripheral myelin protein 22)
- MT2A (metallothionein 2A)
- RPS24 (ribosomal protein S24)
- SERF2 (small EDRK-rich factor 2)
- KLF6 (KLF transcription factor 6)
- TRIO (trio Rho guanine nucleotide exchange factor)
- S100A6 (S100 calcium binding protein A6)
- AKAP13 (A-kinase anchoring protein 13)
- KRT19 (keratin 19)
- IFIH1 (interferon induced with helicase C domain 1)
- HSP90AA1 (heat shock protein 90 alpha family class A member 1)
- HLA-E (major histocompatibility complex, class I, E)
- NUCKS1 (nuclear casein kinase and cyclin dependent kinase substrate 1)
- PLAUR (plasminogen activator, urokinase receptor)
- TXNIP (thioredoxin interacting protein)
- ITGA6 (integrin subunit alpha 6)
- RPS3 (ribosomal protein S3)
- FTH1 (ferritin heavy chain 1)
- NFAT5 (nuclear factor of activated T cells 5)
- ISG15 (ISG15 ubiquitin like modifier)
- LOC112694756 (uncharaterized LOC112694756)
- MUC13 (mucin 13, cell surface associated)
- OASL (2'-5'-oligoadenylate synthetase like)
- XAF1 (XIAP associated factor 1)
- RABGAP1L (RAB GTPase activating protein 1 like)
- UQCRB (ubiquinol-cytochrome c reductase binding protein)
- GMDS (GDP-mannose 4,6-dehydratase)
- NT5C3A (5'-nucleotidase, cytosolic IIIA)
- UBC (ubiquitin C)
- TSHZ2 (teashirt zinc finger homeobox 2)
- RPS19 (ribosomal protein S19)
- RPL7L1 (ribosomal protein L7 like 1)
- CTSD (cathepsin D)
- CST3 (cystatin C)
- BLZF1 (basic leucine zipper nuclear factor 1)
- VCL (vinculin)
